# SGC0946

Organism: Homo sapiens
Source: Harmonizome dataset DeepCoverMOA Drug Mechanisms of Action
Set type: drug perturbation
Association: gene-small molecule associations by differential expression of gene following small molecule perturbation
Measurement: protein expression by mass spectrometry

High expression (100):
HMGCR PAH HMGCS1 FDFT1 APOB FGFBP1 PCSK9 SCD IDI1 SQLE MSMO1 CYP51A1 NCOA4 ABHD2 HSD17B7 MVK KMT2B TEN1 DHCR7 LSS CYP27B1 LDLR ACAT2 NDFIP2 ACSS2
LAMA2 NBR1 NPHP3 LPIN1 MVD TPM4 SC5D FDPS ELOVL6 NDFIP1 TAX1BP1 PAQR7 MYH3 DHCR24 RNF130 FADS1 ITM2C TNFRSF21 LAPTM4A NEU1 CD63 RNF26 IRX4 DOCK3 TGFB1I1
TNFRSF1A FASN NSDHL ITGA1 ITM2B FMNL1 TSPAN3 TNFRSF10B CLGN MCL1 DPYD MTR KCTD20 TMEM41B SQSTM1 RTN4R SLC20A1 RNF149 TNFSF9 CTSL RNF145 ALDOC PDP2 TBC1D14 ABHD3
ACACB MLXIPL ACLY IL13RA1 SAYSD1 MMADHC SREBF2 GINM1 MICA PFKFB1 ZNF564 HMOX1 GNE SCARB1 B4GALT5 SIX5 ANKRD13B PFKFB4 REEP1 SPINT2 SON CALCOCO2 FTH1 BTBD8 FRRS1

Low expression (100):
PIP KLHL23 AZGP1 H2AC21 PRODH SMPD1 PPT1 CARD8 HRH1 ASAH1 NAAA COL1A2 ADIPOR1 TCEA2 GBA1 SLC35C1 FBXO46 STOML1 BCL2L12 TLE1 CMC2 LRRC28 CLTCL1 MERTK ETS2
CLN5 SLC16A7 TMSB10 FOXO1 IGFBP5 HYKK PROSER3 TSPAN31 MCFD2 HCFC2 RAB36 PHETA1 HERC3 H2AC18 SSNA1 VIM GON7 ATP5PF CLTB MTFMT TCOF1 FHIT PUSL1 ARHGEF37 TDRD9
SPAG17 CDK2AP1 PCBD1 MTPN PTPRB MIMS2 CHMP4C ARSK TRIAP1 COA4 S100A6 WARS2 SAXO6 ZDHHC3 BCAM MYT1 FBXW5 HAL MLYCD UQCRB MED8 PLEKHM1 HIPK3 NIPA2 BCS1L
SEPHS2 FBXW2 PFDN1 HBA1 C15orf40 SCO1 NENF TTYH3 VTN LYST LPIN2 SERPINE1 MUC16 POLR2M ZDHHC2 ACAD10 CCN1 KCTD17 DSCAML1 ERH ARL14EPL DPCD ATP5IF1 ATP6V1F CALM2

Link: https://pubchem.ncbi.nlm.nih.gov/compound/56962337
